# Procainamide-755 mg/kg in Water-Rat-Heart-1d

Organism: Rattus norvegicus
Source: Enrichr library DrugMatrix
Set type: genes differentially expressed in rat or human cells and tissues after a compound
Resource: https://ntp.niehs.nih.gov/drugmatrix/

Up-regulated or higher (305):
Atp5f1c, Glrx3, Calm2, Fgl2, Fabp4, Rbp1, Nexn, Glul, Anxa1, Chpt1, Rbbp7, Rpl32, Stau2, Tnks2, Spop, Tm9sf2, Churc1, Clta, Copa, Vegfa, Prkar1a, Atp5mf, Xpo7, Eln, Psmb4,
Ugp2, Tcp11l2, Pts, Luc7l2, Qki, Pcolce, Cops2, Cd276, Hmgn3, Tmed9, Babam2, Actr10, Cav3, Ccnd2, Akap17a, Cdv3l1, Mxd4, Chchd3, Tspan3, Irf7, Ppfibp1, Csrp3, Nomo1, Inpp5j, Serping1,
Ccni, Fam98c, Vdac3, Rps20, Sumo3, Pitrm1, Myl3, Rps5, Ndufs2, Sfrp2, Tmcc2, Cdc50a, Etfb, Selenoh, Zfp638, Armc10, Klc1, Rufy1, Gask1b, Fyttd1, Plpp3, Dkk3, Pxdn, Bag1, S100a4,
Itgb1, Hexa, Kars1, Nme2, Stard10, Stard7, Reg3g, Sypl1, Acot13, Phldb1, Clu, Smim8, Cops4, Pcbp1, RGD1561181, Nptn, Mtarc2, Vdac2, Pde4dip, Psma5, Tpd52l1, Acat1, Stn1, Prph, Timm10,
Ywhae, Col6a3, Trim35, Rps7-ps20, Atp5po, Rpl6, Kdelr2, Ca3, Rpl29, Uba3, Lum, Hsbp1, Rpl10, Rpl23, Col4a5, Snrpel1, Hopx, Fhl1, Sarnp, Ldaf1, Nrep, Irf2bpl, Abi3bp, Ybx1, Rps8,
Tmem134, Dock9, Trappc13, Sytl2, Tceal9, Ybx3, Casq2, Chmp5, Cxxc5, Bzw2, Lhfpl6, Epha4, Rpsa, Dynll1, Cox6a2, Sh3bgr, Ran, Memo1, Son, Htra1, Hnrnpm, Sparcl1, Mgp, Mmp2, Btbd1,
Rhoa, Pkig, Atp1b1, Ldhb, Mier1, Park7, Hspb7, Slc30a9, Cpt1b, Tgoln2, Rbis, Cox8b, Fmc1, Hspa5, Alas1, Slc4a1ap, Gtf2h5, Alas2, Pacc1, Rsad2, Zfand6, Hdip1, Ywhah, Fam162a, Thbs4,
Os9, Sgcb, Selenof, Nek7, Nsun2, Hmgb1, Ccdc80, Dcn, Tcp1, Rmnd5a, Ptpn11, Jam2, Eif4e, Tpm1, Slc25a4, Ggh, Spats2l, Mtx2, Klf9, Cidea, Fbln5, Klhl7, Rcn3, Lgals1, Ing4,
Krcc1, Hltf, Fam120a, Gclm, Rpl35a, Lmod2, Zc3h15-ps3, Selenow, Mdh2, Ndufs6, Gja1, Urod, Ldb3, Rnaset2, Lgals3, Mrps35, Igfbp5, Sdcbp, Cxcl12, Sorbs1, Ndufb8, Zfp330, Cr1l, Tceal8, Sln,
Bcap31, Anxa5, Cltc, Dstn, Eif5b-ps1, Eef1g, Uba2, Ppp1cb, Ece1, Txlnb, Larp7, Rps19, Rps3a, Laptm4b, Klhl41, H1f0, Mrps15, Ndufv2, Pitpnb, Rrm1, Nnat, Ankrd13c, Hif1a, Use1, Hypk,
Src, Gpx3, Ndufb7, Scn7a, LOC690109, Wdr13, Zfp707l1, Gnao1, Itm2c, Dyrk2, Apoe, Bex3, Hadh, Atp5f1a, Mpc1, Rnase4, Cnn3, Arfgef1, Aldh3a1, Ltap1, RGD1564906, Ndfip1, Cox7b, Glod5, Creg1,
Tmed2, Tpt1, Plpbp, Eif3h, Bag3, Bpgm, Pdlim3, Arl6ip5, Selenop, Pln, Il11ra1, Wls, Vim, Uqcrh, Postn, Sulf2, Nlgn2, Nfib, Nop53, Rps17, Psenen, Rbm18, Mtss1, Retreg1, As3mt,
Kank1, Eef1b2, Btf3, Rack1, Col6a1

Down-regulated or lower (295):
Abca1, Abhd18, Acaa2, Acadm, Acads, Acadvl, Acta1, Adam15, Adamts1, Adgre5, Adprhl1, Agl, Agrn, Ak3, Akr1a1, Akr1b1, Akt1, Alpk3, Ankrd9, Apln, Apoo, Aqp7, Arhgap21, Arid2, Atp5f1d,
Atp5mc1, Atp5mc3, Atp5pb, Banf1, Bnip1, Bola3, Bpnt1, Brd2, Bsg, Btg2, C1qbp, C20h6orf136, Ca14, Calm3, Cav1, Cavin3, Cd74, Cdk19, Cdkn1a, Ciapin1, Cisd1, Ckm, Clpp, Clpx, Cmbl,
Coa5, Cog2, Col2a1, Col4a1, Cops9, Coq10a, Coq7, Coq9, Cox10, Cox14, Cox17, Cox5a, Cryab, Cyb5a, Cycs, Dab2ip, Ddi2, Dennd4b, Dennd5a, Depp1, Dlat, Dlc1, Dnpep, Doc2g, Echs1,
Eef2, Efnb3, Egln1, Egln3, Ehd2, Eif2s1, Eif3g, Esam, Fbxo6, Fbxw11, Fbxw5, Fhl2, Fkbp1a, Flna, Fth1, Fuom, G0s2, Gadd45a, Gadd45gip1, Gnat3, Golga4, Gpc1, Grpel1, Gsta2, Hacd1,
Hbs1l, Hcfc1r1, Higd2a, Hipk2, Hmga2, Hprt1, Hrc, Hspb6, Hspe1, Ibsp, Id3, Idh3g, Idi1, Immt, Inha, Iqsec2, Irx4, Itga7, Itgb1bp2, Kgd4, Kmt2b, Lage3, Lamtor1, LOC120101643, LOC312678,
Lynx1, Macrod1, Map1a, Marchf6, Marcksl1, Mavs, Mbd3, Mcee, Mcrip2, Med1, Mgat3, Micos10, Mims1, Mrfap1, Mrpl15, Mrpl16, Mrpl17, Mrpl42, Mrps16, Mrps18b, Mrps24, Mrps25, Mrps5, Mrps9, Msrb1,
Mtch2, Myadm, Myadml2, Mybpc3, Nap1l4, Ndufa10l1, Ndufa3, Ndufa5, Ndufb10, Ndufb11, Ndufs7, Neurl2, Nipsnap1, Notch1, Ntm, Ntmt1, Numb, Obscn, Oxa1l, Pabir1, Pcmtd2, Pcsk6, Pdk1, Pecr, Penk,
Pgam1, Phlda3, Phospho1, Pisd, Pkdcc, Pklr, Pkp2, Pla2g5, Plec, Plekha1, Pmm2, Pnpla2, Ppa1, Ppif, Ppp1r9b, Ppp2ca, Ppp2r1b, Prdx2, Psma1, Psma4, Psmb10, Psmb3, Psmb7, Psmd3, Psmd4,
Psme1, Pttg1ip, Rab11b, Rab3a, Rangrf, Rbpms2, Retsat, Rexo2, Rgs5, Rnf114, Rnf128, Rnpep, Rpl10a, Rpl12, Rps11, Rps15, Rrad, RT1-Da, Rtl8a, Sar1b, Scp2, Sdhb, Sec63, Septin4, Serf2,
Sert1, Sesn1, Setd3, Sf3b2, Shank3, Sirt5, Slc16a1, Slc25a20, Slc25a3, Slc27a3, Slc2a4, Slc48a1, Slc4a3, Slpi, Smad5, Smpd1, Smtn, Smyd2, Snw1, Sod2, Sparc, Spink8, Stmn1, Dst, Swi5,
Tagln2, Tcea3, Thap12, Thap3, Tigar, Timm17a, Timm21, Tle5, Tln1, Tmem126a, Tmem14c, Tmem256, Tmem38a, Tmem50b, Tmem82, Tnfsf12, Tnni3, Tnni3k, Tns1, Tob2, Tpm4, Trap1, Trim28, Trim72, Trir,
Ttc1, Tuba1b, Tubb4b, Txnip, Ube2b, Ube2z, Uncx, Uqcc1, Uqcc2, Uqcrc2, Usp2, Usp5, Vamp5, Vps29, Wbp2, Xirp1, Ypel3, Zeb1, Zfp462, Zfx
